Gene list: CRCGN017_MCF10A.WT.HP_24H:G12
Species: Homo sapiens
Database: Harmonizome dataset Carcinogenome Chemical Perturbation Carcinogenicity Signatures
Description: hexachlorophene 11.22 um perturbation at 24 h in MCF10A.WT.HP (Carcinogenome)
Set type: small molecule perturbation
Association: gene-small molecule perturbation associations by differential expression of gene following small molecule perturbation
Measurement: gene expression by L1000 assay

Increased expression (1000):
GFPT1, CXCL2, NUCB2, AARS1, CCNA1, DDX10, MTHFD2, GLRX, TXNRD1, HMOX1, LOC128125814, RELB, SLC1A4, GOLT1B, CARS1, GRB10, SLC3A2, DNAJB9, P4HA2, SQSTM1, FOXO4, UFM1, ARHGEF2, GOLGB1, WIPI1,
PHGDH, CASK, IFT20, PYCR1, HERPUD1, ARCN1, FYN, SLC7A11, GFOD1, STX1A, SEC24A, AKAP17A, EDEM1, TBPL1, PSAT1, AGR2, GARS1, ATF6, ARMCX3, FAM114A1, RAP1GAP, ADGRG1, TM9SF2, TM9SF3, EIF2AK3,
UNC50, COPB1, PMAIP1, CALU, WIF1, SNX6, RPN1, PTGS2, NLRP4, TERF2IP, STX4, TMEM59, RNMT, VSIG2, ABHD4, TMEM39A, TRAK2, ATF4, KHDC4, HBA1, TSC1, LARP6, PECR, PCK2, PARP6,
CEBPG, GCC2, FICD, IGF2R, CXCL3, CHIC2, CTSL, LIN37, PDXDC1, B4GALT3, GCC1, GORASP2, TRIB3, HDLBP, GOLGA4, FKBP14, BANP, MANF, GOLGA3, SUPT6H, CDC34, SEC62, CD55, CSGALNACT2, MAP1LC3B,
DNAJC3, SLC33A1, NPPA, GABARAPL1, HMGCL, RNF103, RAB13, NPC1, DYRK3, CCPG1, IFRD1, DDX42, KLHDC2, DCAF8, NDEL1, MAFG, TMEM94, IFT88, CDPF1, CANT1, ATF3, INPP1, KIF13B, HSPA5, ARF4,
PLEKHM2, IER3, KCTD5, STXBP2, BLTP2, RWDD2A, ACTMAP, TSG101, UBXN6, PLD3, CHI3L2, GID4, HSPA13, PIGV, DNAJB2, COPG1, ALAS1, SLC39A14, HBB, STT3A, GAREM1, OSBP, TXLNA, CDK8, TNN,
ZRSR2, NARS1, SPTAN1, TARS1, KCMF1, ZBTB40, MYDGF, MAP1B, SSR4, TFE3, YARS1, RAD50, GTPBP2, ABCG1, NUP58, SMAD2, CCNL2, TBL2, ZNF354A, MARS1, WDR19, GNL2, SHMT2, PGM3, CANX,
XPOT, SEC16A, TES, NPIPB5, SARS1, TRIM8, PHKA1, ATP9A, KIFC3, VAT1, AGPAT4, IGHMBP2, WBP1L, SLC2A10, IP6K1, TRIP12, AHSP, RHOF, ARFGAP3, GMFG, FNDC4, HSP90B1, SMG5, TXNDC15, CAMTA2,
KCNK1, MAP2K5, BLVRB, MKRN1, SLC30A1, CIRSR, VPS11, CRAT, ZC3H12A, OSGIN1, USO1, SUCO, MYLK, BRAF, SERP1, PSPC1, ASNS, MED8, AGAP4, ITM2C, LRP10, ZNF419, PPP2R5B, CLCN6, RMC1,
TNIP1, ANKRD12, NNMT, SARAF, OPTN, PAF1, KDSR, SYNE3, SLC17A5, PJA2, RABGEF1, FNBP4, KCTD7, LPIN2, YY1AP1, NGLY1, SEL1L, STX5, GTF3C3, CCDC93, S100P, SMG8, NFE2L1, BBC3, COL1A1,
UGGT2, ZNF281, PGPEP1, PLA2G4C, LIF, PYGB, DNAJC1, TTC3, MT1M, YIPF3, EFEMP2, SLC4A1, YJU2B, STC2, SYNGR3, EMC3, PRKRIP1, WHRN, SLC35B1, SEC24C, ANKZF1, HBEGF, SEC31A, CALCOCO1, ALAS2,
SEC13, SEC61G, SRP19, SLC50A1, TTC17, CDKN1B, CLDND1, IQCB1, MAGED2, CHPF2, SDF2, SNW1, INPPL1, NFKB2, CCL20, RNF113A, P4HB, ITCH, RIOK3, HEXB, TMBIM1, IQGAP2, EMC7, SEC22B, GOSR1,
LYPLA1-TCEA1, UFC1, HMBOX1, P3H1, HDAC5, RRAGC, HABP4, KIAA0513, HSD11B1, FKBP11, CDK5RAP3, ZPR1, COLGALT2, BSDC1, ITGAV, SLC38A1, EIF4A2, LOC102724560, BTAF1, CXCL8, ERMAP, CEP57, TMED5, CSP2, PINK1,
EPRS1, THBS4, CCDC92, MTRF1, LOC114841035, CELSR3, RABAC1, SIL1, NCOA6, NCK2, ICAM1, MBD1, ZFAND3, VSTM4, ANO1, WARS1, ZNF862, NCOA3, YIF1A, PPARG, TALDO1, MS4A3, ZNF212, ECH1, SIK3,
EPS8, CUL4A, BAMBI, APBA3, OLAH, ACVR1, TSC22D1, COPB2, SRP54, HTATIP2, PIM2, CAMLG, RPS6KA2, ISG20, TMCC2, EZH2, UGDH, ZNF222, TPCN1, RCN1, STAG3, SLC44A1, KLHDC4, ALG11, UBE2H,
UBXN7, TBC1D3G, JTB, HBG1, APMAP, CYP11B2, HINFP, ANKRD10, MAGED1, INHBE, MMAB, CSF2, NRBF2, LIN7A, IL11, CYB5R2, DXO, POLD4, TIPARP, ARHGAP12, MYO6, NANS, DENND2D, DCUN1D2, RAD17,
YIPF6, AMPD2, ANKRD11, CDO1, DRC9, RIOK2, FNDC3A, PLAUR, ATG9A, PNPLA2, RND1, KTN1, ANKRA2, IRGQ, QSOX1, KEAP1, DLGAP4, ZFAND1, P2RX4, SHC2, KDELR2, CTF1, FDX1, ATG2B, RNF24,
ODR4, TNPO1, DYNC1H1, IL6, INSIG2, TRIM56, SUPT5H, APPBP2, COBL, LTA, DMPK, RAB11FIP2, ABCB6, LMO4, PPIE, FBN2, MED13, NIT1, KIF3B, IRS2, TRAM1, EIF1B, HSD17B3, BRINP2, BCL7B,
SLC39A7, LCN2, PHF1, ARFIP2, PPM1D, AOC2, TNFRSF10B, SEC24D, PSEN1, WDR46, BMP6, CHKA, GABARAPL2, SETX, EIF2S2, SRGN, KLHL21, ALG5, SERINC1, MTCH1, HCFC2, RAB9A, CSGALNACT1, SIN3B, SMIM29,
ERCC5, PSD3, YIPF2, CLTC, AICDA, TRPM4, GMPPA, ZNF451, EPB42, ARFGAP1, ADAM9, OFD1, BPNT1, ZMYM2, TVP23B, NMNAT2, DNAJC12, DYNC1LI2, SEMA5A, ZBTB32, AKR1A1, TECPR2, BRD2, P4HA1, C6orf89,
MAPKAPK2, MARCHF3, LTF, SEC63, RGPD1, MMP24-AS1-EDEM2, CMPK1, BCL2L2, TUT7, PFDN2, DMRT1, NOP53, CACFD1, ZCCHC24, UFSP2, SERINC3, FAM168B, PINLYP, MAFF, ZNF410, TAX1BP1, MAN2A1, ITGA10, LONRF3, CLIP2,
CLK3, MEF2D, BUD31, TAF1D, TNFAIP6, BICRA, HBD, UBE2Q1, KDELR3, SMARCA2, ATP6AP2, CHAC1, ATG101, PIP5K1C, CHD1, RPN2, DYNLT3, LCAT, ATOSB, IGFBP4, MAP4, BIRC2, ENTPD1, WHR1, VPS39,
MADD, FAM50A, THBS3, ECE1, PLSCR4, PDIA4, AXIN1, GATAD1, DHDDS, SETD5, SPECC1L, COPZ2, ZNF302, RLF, CSPP1, PXDC1, PRPF3, AP5Z1, BCAS1, ST3GAL1, KIF21B, COPA, NT5E, SDC4, NPY5R,
CUL7, IST1, NFKBIB, CREB5, TUFT1, ARFGEF2, GPR107, USP47, PLPP3, PLEKHO2, SIAH2, PPP2R5E, LOC127933115, VAMP4, NFIL3, SIK2, CYTH2, TMEM214, ZNF385D, MGLL, LMBR1L, SLC9A8, SLC31A1, BPGM, PRAF2,
USP3, UGT2B4, TXNDC5, PAPPA2, EML2, ATG13, TSPYL2, SLC1A5, CASP9, SRPRA, GOLPH3L, NTRK2, FXR2, MAT1A, SKIC2, NOMO3, CRISPLD2, MTDH, PLIN2, CDC16, PLAG1, POLI, SLC67A1, CD70, DGKD,
PPP1R15A, CCS, HS1BP3, XIAP, TMEM87A, MICAL2, CCT6B, GRAMD1C, RAB5A, ATXN2, HIVEP2, FAM107A, CYP1B1, SIRT2, MZB1, CCL22, PIEZO2, MOSPD2, SYNE2, DMTF1, MEX3C, HUWE1, ZNF506, MALT1, PHF8,
RPS6KB1, PWWP3A, C1R, PRELID3A, OLIG2, CYP4F11, HECTD4, HIPK1, SLC25A37, SECISBP2, RAB33A, JADE1, PTX3, GRIN2C, ARL8B, CCDC90B, NUPR1, MEF2A, EFHC1, ACAA1, MMP1, CRELD1, SREK1, PCM1, TBC1D8B,
ANXA10, VPS37C, SEC23B, ERCC3, PLEKHF1, TESC, ELAVL3, MARF1, IDUA, AMPH, SLC25A14, TXNL1, TAGLN, RETREG1, ARMCX6, ZC2HC1C, CDK7, SLC17A2, IL24, SDCBP, ULK1, ACBD3, AVPI1, MCOLN1, UTP6,
SNAPC2, DDX5, RNASE4, GCLM, BCL3, ARMCX2, TNIP2, TNIK, VPS9D1, PHF20L1, METTL25B, SLC38A2, H1-0, SPAG9, HGD, RNF187, RAB3GAP1, LOC122539214, WWC2, PLOD2, ITFG1, ANKRD28, EIF1, HSPBAP1, N4BP3,
ZMAT3, SART1, RAP2A, MEGF6, CALCOCO2, BBX, CUL5, CCDC28A, UST, RBBP6, ULBP2, ARHGAP29, CSRNP2, PLOD3, ABTB2, KPNA4, FBXO7, SLC7A1, DDX43, FTSJ3, DMTN, SNPH, ZBTB48, AVL9, AGTPBP1,
RAB11FIP5, TMEM127, TBX4, PROZ, OXTR, RAPGEF2, TPP2, RRBP1, AK6, PLPP2, PPFIA1, PHF21A, FTH1, NRCAM, POLR3D, ZCCHC8, TRIM13, ZNF282, NBAS, MFHAS1, RAB8B, DENND5A, CTNNA2, UFL1, STX12,
DUSP8, VIPAS39, SRPRB, SPANXB1, RBM47, MUS81, DRAM1, TAPBP, PDGFC, CPLX3, WRN, HLA-E, APBB1, MYL4, UBE2L6, HECA, RHCE, IBTK, TM6SF1, PRKRA, OR1E2, CUEDC1, EBI3, CDKL3, MDM2,
TFF2, DNAJC10, APH1B, RETN, RNF13, STK10, GLRX2, PELO, ULBP1, RGPD8, TNF, VEZF1, OSBPL2, POU2AF1, LOC128125822, NAXD, WIPI2, ELL2, KDM5A, KBTBD2, BDNF, MSH5, NAT9, FAM193A, ANKS1A,
ABI2, CD82, JAM3, RDX, SUSD6, IGSF1, TG, PTPRD, FRY, ITPR2, HOXA3, SNAI1, ZFHX3, GYPB, ZNF12, HYOU1, NBPF3, GOLGA1, TWF2, H2AC19, APLNR, TBC1D17, COL9A2, MFGE8, LOC124900388,
ERO1B, ABCA5, SEC31B, BIRC3, USP12, RAPGEF6, SLC25A20, KIAA0040, PNPLA6, IL17RB, HDAC4, OS9, NR1H3, COL14A1, G0S2, DAAM1, RBM7, HHEX, P2RX1, FAM8A1, CDK11A, MAN2C1, PITPNC1, TSKU, C1S,
ZDHHC14, CCL3L3, DYNC2I1, NIBAN1, BATF, MBTPS1, RCE1, NOSIP, ACAP2, GAA, ZC3H15, BAZ1B, SLC35A1, TRPS1, TNP1, CENPT, BNIP1, N4BP2L2, CFB, SGPP2, UPF2, WDR13, HLA-A, LAMP2, OSER1,
PRM2, LOC124904395, SCFD1, HOMER2, METTL22, ATXN1, MLPH, EFCAB6, GLG1, RUFY1, TBC1D15, NFKBIL1, GAK, RBM5, CXCL1, MMP7, CABYR, LTN1, RNF146, DNAJC2, ANG, CATSPERB, ARID5A, SMG9, KDM7A,
GNPAT, B3GNT3, CREB3L2, STXBP1, AACS, OGT, MPHOSPH8, TRAF4, BPTF, RUBCNL, UBQLN2, USPL1, ACADVL, SLC35D2, TFF3, PPP1R9A, CD63, OSGIN2, ARHGEF7, DKKL1, KIFAP3, LY6G6F-LY6G6D, TFF1, NAA35, MYO5A,
AIFM2, DIAPH2, NEBL, ZHX2, FTL, EIF4G3, TRIB1, AKAP3, LPAR4, SCRG1, ERBIN, DIXDC1, IL2RB, INSR, UGT2B15, ZMIZ1, CELA2B, TRIM16, ERGIC2, POM121C, LCK, CXCL5, ZNF133, JMJD1C, CR2,
RDH5, FEM1C, RETREG3, ARID3A, SRPK3, ADGRG2, GSAP, FAM222B, EPHX1, YIPF1, DHX40, ACAN, BDKRB2, CELF1, SETD3, STAT5A, ROCK1, SAP18, INPP4B, SLC6A9, PIPOX, ARFGEF1, TRIP11, TSGA10, EIF3A

Decreased expression (988):
FABP5, POLE2, UQCR10, CDC20, PCNA, STMN1, KIF20A, TMEM109, C1QBP, CDC45, OAT, MRPL12, SGK1, MCM3, RGS2, TMEM50A, S100A8, DCK, OXA1L, BZW2, TRIP13, MYBL2, GINS2, TUBB6, SNRNP25,
PARP1, UBE2C, CCNA2, CRYZ, CCT5, CDK1, MCM6, COG7, PFN1, HSPB1, PGAM4, DTL, CDK2, GINS3, ZDHHC6, TMEM14A, ADH5, HOXA5, RXYLT1, NUP85, WDR77, SUV39H1, CD320, SLC25A10, CENPM,
STUB1, MCM5, MYCBP, SNRPA, FEN1, MCMBP, PAGR1, CYCS, SRSF2, ASF1B, ELOVL6, MYC, RUVBL1, AKT1, SRSF3, KIF11, ZWINT, FXN, MSMO1, GTF2A2, VRK1, OXCT1, CDCA4, TK1, G3BP1,
NME4, GYS1, LDHD, ELAC2, MCM10, ABHD14A, HERC6, TLCD3A, IARS2, PSMG1, LMNB1, FGFBP1, MRPL16, CCNB2, MCM4, AURKB, UNG, TOP2A, TRMT5, RPS6KA4, PLK1, HAUS7, DERA, BCL7C, TSEN2,
GPD1L, AMDHD2, COQ3, NUP93, SRSF7, ALDOC, XRCC6, DNMT1, UBR7, RFC3, PAFAH1B3, CDK4, BCS1L, BID, UBE2G2, NUBPL, UXT, TARBP1, MRPL30, TMEM177, MAD2L1, RRS1, POLR3K, CENPX, PRPF4,
COMMD9, POLA2, SNRPE, ZBTB24, COX16, HSD17B10, LSM6, NLRP2B, PPP4C, ADISSP, HMGN2, BAG3, BIRC5, LSM5, JPT2, RPIA, KRT14, CSTF2, VANGL1, HTD2, MRPS7, MIS18A, TMPO, POP5, C2CD5,
PWP2, UCHL5, NUSAP1, NAT10, MRPL19, FAT1, PYGL, CHAF1A, TMEM160, DGCR6L, HMGCS1, SNRPD3, GPS1, RMI1, RRM2, SESN1, ITGB1BP1, MRTO4, XPO1, SDHAF3, CCNF, SPC25, MVP, HDAC2, ESRP2,
HMGCR, EBNA1BP2, SLC25A1, CRYBG1, TOMM22, BCKDK, UBE2N, VBP1, YARS2, SNRPA1, ARMC1, CDCA3, DHFR, RFC5, RFC2, NUP107, CYREN, DIPK1A, PYCR3, PFAS, GINS4, OIP5, PCBD1, BRCA1, PTPN1,
TSR3, PEX3, NELFCD, FKBP5, S100A4, RNPS1, ERCC6L, CHAF1B, PSME3, NUDT1, NUP133, TRMT61B, FN3KRP, SLC2A6, MDH1, COA3, NIP7, PSMB3, DUT, LAPTM4B, HMGB3, PSRC1, CLN6, GTF3C2, CHMP6,
TSPYL1, ADRB2, TBL3, PRC1, RUVBL2, NDUFC1, RBM14-RBM4, GATB, CARHSP1, ALG6, METTL8, POLR2K, CDC6, ZNF207, RRP7A, ACLY, EMP2, MAP3K6, PCLAF, CAPN15, ORC3, RBMX, RBM12, CAPZA1, SMNDC1,
MAPK1IP1L, NCAPG2, KRT5, HACD2, WDR18, CSE1L, PDSS1, WDR73, APEX1, TSPAN4, NDUFA7, MCM7, PIMREG, HNRNPR, ANXA2, TYRP1, HACD3, TRAP1, TAF9B, PRR15L, GLO1, RHOT2, NAA10, RANBP1, SELENOW,
PYDC1, TOMM6, SCGB1D1, TMBIM4, PA2G4, GINS1, NASP, LGALS3BP, EIPR1, SNRPD2, CRLF3, NUP62, CAND1, DCTPP1, TOMM34, SDHB, HEATR3, SYPL1, FASTKD3, SUPT16H, LY6E, DNAJC9, PTPN13, RRM1, PALB2,
CENPN, KIF22, TEDC2, RBL1, SIGMAR1, IFIT1, ZNF551, NETO2, NSMCE4A, MRPL3, KIF18B, ZFYVE21, RAN, PPP2R1A, ISOC1, DUOX1, ADAMTS3, HNRNPAB, RTL10, TRA2B, MSH2, KIF15, TMSB10, CPNE3, CHRNA5,
TSPAN6, PRR7, DARS2, HADH, RIOX1, HNRNPD, SOX15, QRSL1, AP2S1, XRCC5, MAPK13, HPRT1, HAT1, LBR, POLA1, POLR2F, TDP1, TAX1BP3, CDK6, NAGPA, LCMT2, DNAJB1, NUP210, MAPKAPK3, PLS1,
EFEMP1, FZD2, POLD1, SUMO2, FANCI, NCS1, ELP5, GET3, EIF4E, LRRC40, DHRS1, RAPGEFL1, POLR1A, DNPH1, SCARB1, EXOSC2, SYNJ2BP, FAAP100, HMGB2, POLD2, GEMIN6, P2RY14, CSK, HNRNPM, PRRG4,
PPT1, PGRMC1, PAQR4, MED24, DLGAP5, NUP160, SNRNP40, ITGAE, RBBP4, MLANA, HNRNPA3, ABCE1, ZNF274, IFITM3, TTI1, CHEK1, UMPS, EXO1, PNPO, SNRPB, EXOSC9, NAE1, HOXA7, RAD51AP1, HMGN3,
TMX1, IL18, FERMT1, GRSF1, TUBGCP4, MYBBP1A, CBX1, DCTN5, KANSL1, CBFB, SMIM8, LARS2, CA9, SHMT1, DNM1L, SNU13, EML4, TUSC3, HNRNPK, DHRS11, TMLHE, RFXANK, HSPA1A, SOCS5, CCNE2,
TUBA1B, TUBB, PLCB3, PFN2, NEFM, CPSF6, MRPL39, CBX3, TTK, SLC2A4RG, SAMHD1, OGFOD1, NCAPH, ZWILCH, PRPF38B, ELAVL1, TMEM106C, SUMO4, TCERG1, FABP6, EOGT, GTPBP3, SUOX, SMAGP, OAS3,
FOXRED2, HNRNPA0, UBP1, CTCF, NDUFS6, ERI3, IREB2, SARS2, DECR2, CASP6, NUBP2, IPO4, HARS1, BRCC3, PITRM1, NEIL3, CDC7, HS3ST1, DSN1, GATC, FBXO3, PUF60, GALK1, MTA2, RPA3,
OAS2, TUBB4B, OSGEPL1, HMOX2, MPHOSPH6, LRP3, HNRNPA2B1, CALD1, AP1B1, TMEM164, TSPAN14, SMU1, PRMT7, PSMA2, HLA-DRB4, LAGE3, DPYD, RAB8A, GNAI1, KIF4A, SKIC8, CENPA, ATP5F1D, HMCES, SHQ1,
SMARCE1, TRIM32, SNRPC, MRPS16, MLST8, FIBP, MSRB1, COQ2, ASTE1, MRPS27, SHCBP1, ANP32A, ACTL6A, CDC25C, AKR7A2, DDX60, PIK3R4, MAB21L2, HNRNPF, MOCS3, PRMT1, YEATS4, MCRS1, TUBGCP5, MEMO1,
LSM3, SLC5A6, CENPI, ENG, SETMAR, NUP205, ASF1A, CD180, ATRIP, POLE3, CCNB1, PPP2R5D, ACYP1, FUS, NDUFA8, H2AZ1, FOXM1, UBE2L3, KRT33A, HS2ST1, SRR, BUB3, SRSF9, UROS, CENPU,
MRPL35, UBE2NL, NTHL1, SLC9B2, CEP55, HOXC6, PDLIM2, SIGLEC1, NEK2, HOXA6, IFI44, MCAT, ABT1, LRIG1, ASB13, YWHAH, SINHCAF, TM7SF3, ARHGDIB, CLEC7A, TUBA1C, DSCC1, CDC23, TGFBR2, CAPRIN1,
POLR1E, NDUFB6, TTPAL, POU2F1, STK25, RBMS1, MRPS2, YWHAQ, NCLN, WRAP53, STOML2, SERPINB13, ALG8, BAHCC1, GALNT14, GEMIN4, ALDH7A1, BANF1, IRX5, PRR3, CD1D, ZNF652, CRIPT, STAU2, METTL16,
POLR2L, HMGN1, ARFGAP2, DUSP11, SMYD2, MPZL2, HOXA4, WDHD1, IRF3, MXRA7, PAXIP1, CALM2, CETN3, CAAP1, NABP2, GPN2, CLTB, PDHB, IFRD2, TIMM23, FJX1, DBR1, EIF2B1, SNRPF, ADNP,
CRABP2, SDHD, NHP2, AP5M1, PATZ1, CSTA, PITPNB, PODXL2, PPP1R14B, UBA5, TUBA1A, CSRP2, PRPF31, MDFIC, MS4A6A, NUP37, RAD54L, CNBP, RABL6, BSPRY, DCAF16, PPP4R3B, NME1, RRN3, DMAC2L,
THOC6, ENPP2, TTC31, MTAP, AKR1B1, ATP5MC1, LSM2, TRIM22, JAG2, GADD45B, MAP3K1, STX10, MTRR, PRKAR2A, AURKA, TM2D3, TFDP1, FARS2, CS, SRSF1, MRPL40, TSFM, NXPE3, YJU2, SCNN1B,
SPPL2A, VDAC1, SPINK5, CINP, PSMC3IP, FAT2, ARHGAP11A, PTGES3, IGLL1, PUS7, ELP4, PPP1R1A, ARF5, RALGDS, MTHFD1, NAAA, ALDH1A3, CDC25A, LAS1L, FHL5, THOC7, GGA2, EDAR, HCFC1R1, GJB5,
CAPN3, CCND3, HOXB2, HDHD5, CISD1, GTF2H5, TUBA4B, INTS9, CBR3, CZIB, WBP11, DHX9, PXMP4, ERH, PAICS, VDAC3, COQ7, RACGAP1, ARF3, GAS1, ECHS1, TEFM, HSPA2, CWF19L1, ZMYM1,
FTO, MEIS1, TFCP2, CYP4B1, DBH, DDC, SLC66A2, MAB21L4, TRMT2B, ORC6, APBB1IP, CYB5B, MSL1, PRR5L, YWHAB, GMNN, RPP40, NDUFAF3, H1-10, BICD2, ACOT7, FKTN, NSDHL, GSTA4, DCPS,
JPT1, TIMELESS, ANGPT1, NIPSNAP1, DUSP2, SOAT2, NME6, ACTR2, PRMT5, TXNDC9, DCXR, AUNIP, SLC25A13, TTC27, IFIT5, XRCC4, TP53, TCOF1, EDNRB, LEMD3, CCT2, DNAAF2, TRDMT1, FKBP3, LGALS9C,
GART, CAV2, NAALAD2, RPRD1A, F2R, SLC10A3, LDAH, DNMT3B, KIF23, AK2, RBBP7, ARPP19, OCA2, NUCKS1, ZNF43, DEK, CCDC86, CAV1, TNK1, MED21, FGL2, UQCRC2, ANP32E, LSM4, VPS28,
RYK, ARPC2, HTR3A, CAPZB, SRP9, CPSF7, CNN1, FANCG, SLC6A15, BLOC1S1, PUS1, HTR2B, LCP2, TUBA3C, PRCC, ATP5PF, MRPL4, SUB1, GEMIN2, S100A2, FAM20B, UTP20, MCM9, MTG1, CSAG2,
CSTF1, MICA, COLGALT1, SYNCRIP, DLAT, HMGB1, RNGTT, WDR43, CKMT1A, CLNS1A, MARCKS, PRPS2, CASP2, FAH, LILRB4, FKBP1A, SNN, HPS6, ZNF74, RAB5C, PRKX, G6PC3, UBE3C, H3-3B, MSH6,
DNAJC15, RFC4, PHACTR4, PSMD1, THUMPD2, PBK, TIMM8A, HSPE1, BARD1, FAM32A, AGK, UBL5, MRS2, SPDL1, CKAP2, ALOX15, DUS1L, GCSH, SIVA1, NFATC2IP, PSMA4, AZIN1, SF3B3, TFAM, ABHD11,
TP53I3, SMC4, PRPS1L1, HIRIP3, ZDHHC24, LGR4, NUP54, RASSF7, ATP5PO, APEH, PHOX2A, TPX2, WNT4, PHACTR1, PHKB, QTRT1, IFIT3, CH25H, CENPO, PRMT2, RALGPS2, KIF14, ITGA4, DTYMK, CHERP,
FBXO5, AIFM1, SCAF8, DNAAF5, WEE1, MACROH2A2, GTPBP8, TMCC1, SLC39A4, SRSF10, PPM1G, VIL1, EPHA1, PMPCA, CORO2B, EHBP1, PKIA, MAGEA12, S100A14, AQP3, MGAT4A, GMIP, PARPBP, PADI3, TIMM10,
MED28, EHMT2, RRAD, ANAPC15, MRPS34, PHB2, PRKDC, KRT15, RBMS3, GALNT6, PRKCD, BUB1B, AP2M1, QTRT2, SNRPG, GJA8, CTBP2, GTSE1, LILRA6, FCER1A, UCKL1, SLPI, DHX29, ARFRP1, POLR1G,
DET1, MRPL42, RRP1B, CSNK2B, NPR2, NOP16, MOB1A, PLN, ZNF85, IVL, NPM3, DLK2, MAIP1, PRODH, RFX5, SZRD1, NDNF, BTBD1, MRPS11, ALDH5A1, RAD51, ASPM, GPS2, LILRA1, MVK,
MPHOSPH9, NEK4, TARS2, SLC10A2, SMPD2, ZNF544, CASP8AP2, FGD6, ASB6, GPD2, CHEK2, IDH3G, PYCARD
